Gene list: 29d carbamazepine
Species: Rattus norvegicus
Database: Enrichr library TG GATES 2020
Set type: genes differentially expressed in rat or human cells and tissues after a compound
Resource: https://toxico.nibiohn.go.jp/english/

Genes (177):
Wfdc21, Arpp19, Rhpn2, Zfp955a, Mlec, Spink1, Hspb1, Lrtm2, Nr0b2, Nqo1, Sema3c, Slco1a6, Ppp1r15b, Pptc7, Mid1ip1, Gck, Asb5, Loxl2, Slc13a4, Zdhhc23, Mgp, Cd14, Nutf2, Sgk1, B4galnt1,
Fer1l5, Cers6, Acsm3, Sds, Irf2bp2, Anxa7, Col1a2, Ephx1, Me1, Cyp1a1, Golt1a, Mt2, Pim3, Gstm3, Dusp1, Zwint, C11h21orf91, Glyatl2, LOC100911506, Ccdc77, Acat2, Dab1, Zfp354a, Got1, Gclc,
Pdcl3, LOC102554026, Ca3, Abhd2, Gstm4, App, Gsta3, Il6r, Creg1, Adora1, Lrat, Sult2a6, Cldn10, Tmem150c, Plin3, Eri2, Anxa3, Ak4, Cyp4a1, Bkgd, Ddc, Ugt2b34l1, Gsr, Emc9, Atp1b1,
Gstt3, Epcam, Trhde, Mgst2, Pkdcc, LOC134484068, Cyp2j4, Ugt2b34, Efemp1, Slc6a6, Aldh1a1, Mcm10, Nfe2l2, Akr1c1, Gsta4, Ano7, Igg-2a, Usp2, Gnmt, Mmgt1, Gpr146, Aldh1a7, Igsf10, Cndp2, Mrps33,
Crym, Ca2, Cldn3, Zdhhc2, Cimap1b, Hopx, Cybb, Reep6, Slc25a32, Ugt2a1, Cav2, Icoslg, Avpi1, Nat2, Ccnd1, Cltb, Mnd1, Dusp6, Manba, S100a4, Slc22a8, Ugt2b1, Laptm4b, Col6a3, Foxh1,
Adgrg2, Lgsn, Resp18, LOC100912449, Ca1, Raph1, Cd74, Sbspon, Mfsd2a, Gja4, Akr7a3, Apoa4, Tkt, Abcc3, Slpi, LOC102546766, Htatip2, Pter, Ifit1, Lox, Itga1, Abcc9, Cidea, Tmem97, Cdh17,
Cyp4a8, Insig2, Igll2, Rgs3, Plscr1, Cib2, Klf15, Fgf1, Hacl1, Snx10, Phgdh, Acyp2, Cystm1, Akr1c3l1, Psat1, Prcp, Ypel2, Kxd1, Sult1c2a, Spring1, Tat, Sri, Slc25a25, Tbc1d9, Mal2,
Nox4, Spin2b
